FBXL18
Homo sapiens, CM4AI KOLF21J CRISPRi Gene Perturbation Atlas, Harmonizome

Up-regulated genes (267):
UPK3A RPL11 ISLR2 APOLTP STOML3 EMP1 ADGRE3 LSM7 SERPIND1 OSTM1 SLA2 SECISBP2 NEUROD1 ATP8A1 SYCP2 ZIK1 CEP295NL GAD1 BHLHA9 HSD17B8 UQCC3 MAGEB1 ZNF324B LY86 OR9Q1
DRP2 PVRIG NLRP6 TMPRSS6 SKOR2 HOXC13 SHD PNLIPRP1 OR13A1 HHATL TFEB GRXCR2 HTR1B GPR149 MS4A6E SLC44A4 ZNF257 EPPIN VMO1 ENTHD1 C6 ZFP57 TBC1D20 ASCL5 KCNE2
CFAP74 NPAP1 DEFB108B FAAP100 CX3CR1 LRRC74B AVP GJC2 BATF2 LYST CST3 CST6 OTOS SLC38A8 PLPP3 FBXO39 GPR148 ADAP2 CTXN2 PRDM1 PGM5 MPIG6B CD3G F5 OR2A5
SPINK9 NME8 OR1C1 MARCO PLD1 PLK1 SCEL SMIM5 EIF3E IL1R1 GUCY2D NR2F2 DPH1 INA DMGDH GOLGA6L4 PEAK3 ACOT12 CPO PCDHAC2 XCR1 ERICH6B LTB GRIA2 TLR8
CCL5 MAP1B KLHL1 UQCRH TTC9B OR6F1 NLRC5 TMEM196 OR6B1 DLK2 RPS23 ADORA3 HEATR9 MLLT11 ROCK1 NOD2 UBOX5 UBXN10 EIF2S2 MROH6 JSRP1 LEP PPP1R2C PGM2L1 MAFF
NCR3LG1 GBA3 HTR3C DEFB134 NR2C2 TNFSF13B MED28 CRYGA DHH ACSS1 PDE7B TEX261 LSP1 CLEC20A CLEC2A SLC31A2 UPK1A FTH1 PRG2 CYP3A43 SOSTDC1 RBMS1 HMGB4 EID3 LY6K
WEE2 ASDURF NUTM2D PIWIL3 SCN2B C9orf152 MINDY1 SEM1 CHADL WNT11 ETV2 SERPINE3 PTGDR RTP3 BHLHE40 CAPN2 NWD2 ZNF648 SDSL RPL8 SPZ1 CMTM2 VEGFD SPDYC GINS4
UHRF2 TBC1D3L DACT3 RHOBTB2 FXYD7 FATE1 SIX3 CRYBB3 SPATA16 SLCO2B1 DCXR MLX EFCAB9 KCTD4 KHDC3L ABHD17A LRRC70 AFG3L2 OR1B1 ERVV-2 TCP11L2 UBE2N PLET1 GALNT9 TYRP1
C2CD4B C1orf105 TLE6 NSFL1C BOLA3 C4orf50 BRDT HCRTR2 MORN2 ANGPTL7 TNR RSPO3 SLC6A13 OTP LOC122539214 MYB GMFG H2AC11 SPTA1 CCR8 COX7B TRPV2 CTXND1 TMEM214 SMIM35
BTBD16 SPATA25 WNT8B P2RX3 CDC42EP3 GPR75 KCNK15 SPRR2A TRPA1 ZMYND12 NTN5 TYR ETV3L GPRC5D B4GALT1 GANC C17orf113 RBMXL3 P2RX1 WDR1 ARNT2 CSNK1A1 FAM169A SIAH3 MEPE
TFEC ARHGAP20 SELPLG MRAP2 FAM3D QPCTL SIX2 C3orf80 PXT1 MYH13 NPIPA7 SIPA1L3 MYL9 NPBWR1 ORM2 CCDC107 MEOX1
